# CPC018 A549 6H-palda-10.0

Organism: Homo sapiens
Source: Enrichr library LINCS L1000 Chem Pert
Set type: genes differentially expressed after treatment with a drug or compound
Resource: https://clue.io/

Up-regulated or higher (91):
- ACOX3 (acyl-CoA oxidase 3, pristanoyl)
- RENBP (renin binding protein)
- HNRNPA3 (heterogeneous nuclear ribonucleoprotein A3)
- GTF2H3 (general transcription factor IIH subunit 3)
- CLEC4A (C-type lectin domain family 4 member A)
- KLHL22 (kelch like family member 22)
- C5 (complement C5)
- KLHL23 (kelch like family member 23)
- XIST (X inactive specific transcript)
- SIRT3 (sirtuin 3)
- TDRD3 (tudor domain containing 3)
- DICER1 (dicer 1, ribonuclease III)
- CD55 (CD55 molecule (Cromer blood group))
- PPP1R7 (protein phosphatase 1 regulatory subunit 7)
- QTMAN (queuosine-tRNA mannosyltransferase)
- BBLN (bublin coiled coil protein)
- EIF3M (eukaryotic translation initiation factor 3 subunit M)
- CLTA (clathrin light chain A)
- DNAH3 (dynein axonemal heavy chain 3)
- LIMCH1 (LIM and calponin homology domains 1)
- ADCY2 (adenylate cyclase 2)
- KRIT1 (KRIT1 ankyrin repeat containing)
- ATN1 (atrophin 1)
- FLJ42627 (uncharacterized LOC645644)
- XK (X-linked Kx blood group antigen, Kell and VPS13A binding protein)
- GHR (growth hormone receptor)
- CD300A (CD300a molecule)
- P2RY13 (purinergic receptor P2Y13)
- INF2 (inverted formin 2)
- PGM5 (phosphoglucomutase 5)
- APC2 (APC regulator of Wnt signaling pathway 2)
- ZC3H7B (zinc finger CCCH-type containing 7B)
- GRN (granulin precursor)
- NPRL3 (NPR3 like, GATOR1 complex subunit)
- MOG (myelin oligodendrocyte glycoprotein)
- PAX4 (paired box 4)
- PLXNB2 (plexin B2)
- ABCA4 (ATP binding cassette subfamily A member 4)
- HBS1L (HBS1 like translational GTPase)
- ARHGAP19 (Rho GTPase activating protein 19)
- UGT8 (UDP glycosyltransferase 8)
- ARHGAP22 (Rho GTPase activating protein 22)
- C2CD5 (C2 calcium dependent domain containing 5)
- KLHDC8A (kelch domain containing 8A)
- GADD45B (growth arrest and DNA damage inducible beta)
- COLGALT2 (collagen beta(1-O)galactosyltransferase 2)
- CLCNKB (chloride voltage-gated channel Kb)
- GABBR2 (gamma-aminobutyric acid type B receptor subunit 2)
- DMWD (DM1 locus, WD repeat containing)
- CEP72 (centrosomal protein 72)
- PLCE1 (phospholipase C epsilon 1)
- NRXN2 (neurexin 2)
- MNAT1 (MNAT1 component of CDK activating kinase)
- ERAL1 (Era like 12S mitochondrial rRNA chaperone 1)
- RAP1GAP (RAP1 GTPase activating protein)
- WASHC3 (WASH complex subunit 3)
- JMJD7 (jumonji domain containing 7)
- ITGA2 (integrin subunit alpha 2)
- DKFZP434A062 (uncharacterized LOC26102)
- IFT122 (intraflagellar transport 122)
- GATA2 (GATA binding protein 2)
- CCL25 (C-C motif chemokine ligand 25)
- CIZ1 (CDKN1A interacting zinc finger protein 1)
- ARHGEF3 (Rho guanine nucleotide exchange factor 3)
- COCH (cochlin)
- PPOX (protoporphyrinogen oxidase)
- JUN (Jun proto-oncogene, AP-1 transcription factor subunit)
- DDX19A (DEAD-box helicase 19A)
- ADH5 (alcohol dehydrogenase 5 (class III), chi polypeptide)
- TCP11L1 (t-complex 11 like 1)
- ING1 (inhibitor of growth family member 1)
- ACVR1 (activin A receptor type 1)
- TLCD3A (TLC domain containing 3A)
- DCAF11 (DDB1 and CUL4 associated factor 11)
- PTK2B (protein tyrosine kinase 2 beta)
- CD6 (CD6 molecule)
- MAPKBP1 (mitogen-activated protein kinase binding protein 1)
- NKAPD1 (NKAP domain containing 1)
- NOS3 (nitric oxide synthase 3)
- DDB2 (damage specific DNA binding protein 2)
- BUB1 (BUB1 mitotic checkpoint serine/threonine kinase)
- ALPK1 (alpha kinase 1)
- CPD (carboxypeptidase D)
- LOC145678
- LHCGR (luteinizing hormone/choriogonadotropin receptor)
- CTDSPL (CTD small phosphatase like)
- STIMATE (STIM activating enhancer)
- GPATCH1 (G-patch domain containing 1)
- DENND3 (DENN domain containing 3)
- ALDOB (aldolase, fructose-bisphosphate B)
- BIRC2 (baculoviral IAP repeat containing 2)

Down-regulated or lower (46):
ACTL7A ADGRB3 AMIGO2 ANK1 ANXA5 ARHGAP15 ARHGAP25 ATF7IP ATP2A3 BECN1 BNC2 CALCB CARTPT CASP2 CDADC1 CDH17 CEP135 DEGS1 DNAJC4 DPYD EGFR EID1 EIF4A1 ETHE1 FAM120A
FKBP4 GTF2E2 H1-1 HEBP1 HHEX HLA-DMA HLF HLTF HROB IFNA2 IGF2BP2 PLEKHH3 PLOD3 PRB1 PSMC6 RPN1 SESN1 STAT5B TNFRSF4 UFM1 ZNF91
